Gene set: Belumosudil (mesylate)_RPMI-7951
Species: Homo sapiens
Database: Harmonizome dataset Tahoe Therapeutics Tahoe 100M Perturbation Atlas
Description: Belumosudil (mesylate) perturbation in RPMI-7951 cell line (Tahoe Therapeutics)
Set type: drug perturbation
Association: gene-drug perturbation associations by differential expression of gene following drug perturbation
Measurement: gene expression by RNA-seq

Increased expression (100):
KCNMA1, GBE1, TMEM178B, ZBTB38, PSD3, HDAC9, NFATC2, MAGI2, AGAP1, FNDC3B, SVIL, HIVEP2, TRIO, FNIP1, EXT1, EML5, MCTP2, PLOD2, PALM2AKAP2, SMAD3, ABL2, CEMIP, DIP2C, NPAS2, GLS2,
LOXL2, RUNX1, SP100, IFI44L, HMGA2, ITPR1, JARID2, ZSWIM6, ETS1, GOLGB1, PLEKHA4, EIF2AK2, VPS13C, HERC4, FAM20C, FAT1, SLC6A6, SLIT2, NAV2, IGF2BP2, LYST, NRP1, INTS6, FHIT, COLEC10,
PARP14, ASAP1, IMMP2L, ZNF638, KIAA1217, KDM4C, COL1A2, IFIH1, ANKRD28, WWTR1, TENT5A, BPTF, PTPRM, LPCAT2, BHLHE40, SLC4A7, MTSS1, COL5A1, BNIP3L, BBS9, DST, RPL4, NAV1, PEAK1, HLA-E,
GFPT2, PPP1R15A, ZC3H12C, HPCAL1, MMP12, XRN1, ABTB2, DCBLD2, NOTCH2, NRIP1, EPSTI1, MBD5, LHFPL2, TLE4, COL5A3, LRMDA, ZBTB20, SOD2, TBC1D8, MYO1E, SUMF1, SH3PXD2B, ANO6, HIVEP3, OSBPL8

Decreased expression (100):
VIM, FN1, GAPDH, MT2A, TMSB10, FTL, HSPA5, PTMA, HLA-B, TIMP3, NDRG1, PGK1, POTEF, NAMPT, TPT1, GARS1, SERPINE1, COL1A1, RPL35A, RTN4, ITGB1, TPM4, YWHAZ, RPLP1, TMEM158,
ENO1, CENPF, HSP90B1, ERO1A, HIF1A, TOP2A, SMC4, B2M, EIF1, NUCKS1, GNAS, RPL37A, IFI6, RPS8, PKM, MAP1B, TIMP1, YWHAB, RPS21, CALM2, TPX2, RBM39, LDHA, RPS6, SEPTIN7,
HLA-C, WSB1, IER3, LGALS1, ACTG1, ARPC2, GFPT1, RAD21, ANLN, MKI67, RPS13, RPLP2, RPS19, MMP14, RPL12, PABPC1, IL1B, KIF5B, CXCL8, UBR5, DSTN, RPS12, TNNC1, KDM3A, S100A10,
LOC112694756, HMGB2, DIAPH3, TAX1BP1, S100A11, HNRNPA2B1, FAM162A, SETD5, PSMA7, RRBP1, FKBP1A, KPNB1, CANX, LRRFIP1, RPL28, RPL11, HNRNPH1, CTSB, TFPI2, RACK1, RBPJ, YBX1, RPL36, ACTR2, S100A6
